LJP008 PC3 24H-I-BET-3.33
Homo sapiens, Enrichr library LINCS L1000 Chem Pert

Set type: genes differentially expressed after treatment with a drug or compound
Resource: https://clue.io/

Up-regulated or higher (45):
CCN2 PCP4 NRIP1 ATP2B1 DRAP1 TFF1 KDM5D PCYOX1 FHL1 JUND ANGPT1 WARS1 CLEC7A MIR22HG TMEM47 PIK3R1 GSTM3 QPCT CIRBP NR1H2 GRAMD4 DHCR7 CYFIP2 NR4A3 CCND3
DSP UBE2S ODC1 MME TTC3 ALDOA CCDC92 CCDC85B MAP7 MMP1 H4C8 HPCAL1 DUSP6 MALT1 DACH1 CDKN1A SERPINB1 MAPRE2 RPS4Y1 DDX3Y

Down-regulated or lower (80):
- PCLAF (PCNA clamp associated factor)
- MGP (matrix Gla protein)
- HMGA2 (high mobility group AT-hook 2)
- FSTL1 (follistatin like 1)
- ARHGDIB (Rho GDP dissociation inhibitor beta)
- DHRS3 (dehydrogenase/reductase 3)
- ANXA1 (annexin A1)
- MELK (maternal embryonic leucine zipper kinase)
- MAPK13 (mitogen-activated protein kinase 13)
- NMI (N-myc and STAT interactor)
- VPS28 (VPS28 subunit of ESCRT-I)
- CDK1 (cyclin dependent kinase 1)
- SPATS2L (spermatogenesis associated serine rich 2 like)
- NT5E (5'-nucleotidase ecto)
- LSM5 (LSM5 homolog, U6 small nuclear RNA and mRNA degradation associated)
- UBE2E3 (ubiquitin conjugating enzyme E2 E3)
- CYP1B1 (cytochrome P450 family 1 subfamily B member 1)
- KRT7 (keratin 7)
- CAMK2N1 (calcium/calmodulin dependent protein kinase II inhibitor 1)
- HS3ST1 (heparan sulfate-glucosamine 3-sulfotransferase 1)
- PLBD1 (phospholipase B domain containing 1)
- SPAG4 (sperm associated antigen 4)
- PLAC8 (placenta associated 8)
- NIBAN1 (niban apoptosis regulator 1)
- S100A4 (S100 calcium binding protein A4)
- ATXN1 (ataxin 1)
- C3 (complement C3)
- FABP5 (fatty acid binding protein 5)
- ALOX5AP (arachidonate 5-lipoxygenase activating protein)
- TF (transferrin)
- GALNT12 (polypeptide N-acetylgalactosaminyltransferase 12)
- LMO4 (LIM domain only 4)
- STMN1 (stathmin 1)
- INAVA (innate immunity activator)
- MAP4K4 (mitogen-activated protein kinase kinase kinase kinase 4)
- HP (haptoglobin)
- VGLL4 (vestigial like family member 4)
- MGST2 (microsomal glutathione S-transferase 2)
- SORL1 (sortilin related receptor 1)
- TPBG (trophoblast glycoprotein)
- LRIG1 (leucine rich repeats and immunoglobulin like domains 1)
- GPR171 (G protein-coupled receptor 171)
- PLAAT4 (phospholipase A and acyltransferase 4)
- SORBS3 (sorbin and SH3 domain containing 3)
- MBNL1 (muscleblind like splicing regulator 1)
- S100A2 (S100 calcium binding protein A2)
- DEFB1 (defensin beta 1)
- HSPB1 (heat shock protein family B (small) member 1)
- PACSIN3 (protein kinase C and casein kinase substrate in neurons 3)
- ABLIM1 (actin binding LIM protein 1)
- POLE2 (DNA polymerase epsilon 2, accessory subunit)
- XIST (X inactive specific transcript)
- LPAR1 (lysophosphatidic acid receptor 1)
- MLLT11 (MLLT11 transcription factor 7 cofactor)
- KIF14 (kinesin family member 14)
- CBR3 (carbonyl reductase 3)
- NRP1 (neuropilin 1)
- CCR7 (C-C motif chemokine receptor 7)
- FGG (fibrinogen gamma chain)
- MDK (midkine)
- TACSTD2 (tumor associated calcium signal transducer 2)
- TBL1XR1 (TBL1X/Y related 1)
- TFPI2 (tissue factor pathway inhibitor 2)
- ZHX2 (zinc fingers and homeoboxes 2)
- F13A1 (coagulation factor XIII A chain)
- PTPRC (protein tyrosine phosphatase receptor type C)
- F3 (coagulation factor III, tissue factor)
- CCND2 (cyclin D2)
- NUP62 (nucleoporin 62)
- EREG (epiregulin)
- ALDH1A3 (aldehyde dehydrogenase 1 family member A3)
- GATM (glycine amidinotransferase)
- CXCL5 (C-X-C motif chemokine ligand 5)
- ZFP36L1 (ZFP36 like 1 zinc finger CCCH-type)
- ICAM3 (intercellular adhesion molecule 3)
- CCNB2 (cyclin B2)
- CNN3 (calponin 3)
- VCAN (versican)
- CD163 (CD163 molecule)
- IGF2BP3 (insulin like growth factor 2 mRNA binding protein 3)
